Gene set: Belinostat_COLO 205
Species: Homo sapiens
Database: Harmonizome dataset Tahoe Therapeutics Tahoe 100M Perturbation Atlas
Description: Belinostat perturbation in COLO 205 cell line (Tahoe Therapeutics)
Set type: drug perturbation
Association: gene-drug perturbation associations by differential expression of gene following drug perturbation
Measurement: gene expression by RNA-seq

Increased expression (100):
DNAJC15, LMO7, SPTBN1, P4HB, FOS, MYO1E, VMP1, EGR1, LRCH1, ERBIN, INTS6, ANXA2, AKAP13, EZR, ELF3, GOLGB1, SPAG9, CCNL1, MBNL2, N4BP2L2, DSPP, TMC5, APLP2, PTBP3, TJP1,
PPP1R15A, BCLAF1, SFTPA2, AREG, MYH9, B2M, EML4, CYP3A5, STK24, NCOR2, HMGCS1, RAB7A, ELOF1, MGAT5, NFAT5, TOP2A, ACTR3, SHB, SLC2A1, GFPT1, TUFT1, MACC1, COPA, EPS8, PCBP2,
RBCK1, ANKRD17, OARD1, VEGFA, SMAD3, CTBP2, CPEB4, SIPA1L2, PKM, DSCAM, P4HA1, CLDN4, DDIT3, YWHAZ, CANX, LOC102724023, AFF1, ARIH1, FOXO3, DIAPH1, WASF2, ZKSCAN1, RBM47, FNIP1, FTH1,
STAT3, FOSL2, PADI1, MLPH, PHACTR4, ITGA6, COG6, TOX3, DUSP10, SEC31A, PDZD8, BRD2, RPL21, TTC3, CD9, BAIAP2L1, SLK, UBA6, ADIPOR2, AKAP9, KRT19, CYSTM1, CENPF, MCTP1, SPRED2

Decreased expression (100):
HSPA5 TPT1 LCN2 RUNX1 HLA-B PARP14 GMDS ATP1B1 ZMYND8 XAF1 PARP4 ARHGAP26 LYZ RPL35A RPS24 MUC20 STS PTMA TMSB10 CHST11 TRIO MSI2 DDX17 GCLC HSP90B1
SAMD12 WWOX H1-0 HSP90AA1 NPSR1 PRELID2 S100A6 RPL34 ANKRD10 AGAP1 XRN1 STK39 NCOA7 YWHAB RNF43 BTBD9 TAS2R14 PTGR1 PHF3 ACSL4 ABCA1 POLR2A EPSTI1 MUC13 TXNRD1
NF1 RPLP1 LPP PAN3 EPHB2 PATJ RPL7L1 KPNB1 AP3B1 ARF1 APOL1 HMGB1 SLC12A2 HLA-C ATP10B CLYBL HCN1 SPATS2L ANXA4 INPP4B IFIT3 NR6A1 SPIDR DLG1 ARFGEF2
IFIH1 SENP5 DENND1A RIGI PRKCA PDE4D TM4SF1 KDM3A SLC9A8 FTL IGF1R SAMD9 PRRC2B PSMD5 TMCC1 TNRC6B BCL2L11 GNAS MAP2K6 NPM1 CD2AP PCED1B ARHGAP5 DOCK1 DIAPH2
